Organism: Homo sapiens
Source: CM4AI KOLF21J CRISPRi Gene Perturbation Atlas, Harmonizome

Up-regulated genes (193):
ABCC11, ACE2, ADIG, ADSL, AGBL1, AIRE, ALX1, AMER2, AMY2B, ANKRD2, APOF, AQP6, ARRDC5, ART4, ASB12, ASMT, AZGP1, B4GALNT1, BAAT, BACH1, BCKDHB, BFSP2, BLNK, BSX, C10orf67,
C22orf31, C3AR1, C5AR1, CABP4, CALCA, CASQ1, CATSPER3, CATSPERD, CBLN3, CCN5, CCNO, CD80, CFAP74, CGGBP1, CHRNA2, CIDEA, CLEC4C, CNDP1, CNGB1, CNKSR2, COL15A1, COLEC10, COX4I2, CPEB2, CRHBP,
CTNNA2, DCST2, DENND2B, DLL4, DRC1, DSG3, DTX3L, FADS6, FAM180A, FAM9B, FFAR4, FLI1, FMO3, FOLR1, FRG2C, GALNTL5, GATAD2A, GCOM1, GDPD3, GGN, GIMAP4, GLI1, GNAT3, GNG8, GNLY,
GPHN, GPR22, GRAMD4, GRAPL, GSG1L, HBA2, HDAC2, HNF1A, HORMAD1, HTR1B, HTR6, IGF2BP3, IL36G, IRX5, ISLR2, KCNE1, LGALS4, LOC124906010, LRCOL1, LRRC25, LRRC53, LST1, MAB21L3, MARCOL, MCAT,
MLLT1, MMP10, MROH1, MYO1G, MYOM3, NKX2-5, NKX6-2, NLRP14, NOD2, NOTCH4, NPC1L1, NPFFR1, NTSR2, NUGGC, OAZ3, OPA3, OR6F1, ORAI3, OTUD6A, P2RX1, PCDHA11, PCDHB13, PDZD9, PEF1, PIK3CB,
PLA2G12B, PLA2G4E, PLA2G4F, PLCXD3, PLEKHG7, PPP1R3D, PRDM7, PRTN3, PSMC3, PSME4, PUM3, RAD9B, RBP4, RGL4, RGS22, RNF133, RTN4RL1, RXFP2, SBSN, SCNN1D, SCPPPQ1, SDHAF4, SELENOV, SIK2, SKOR2,
SLC12A3, SLC22A10, SLC25A10, SLC26A1, SLC2A5, SLC6A12, SLC6A4, SLC7A13, SLC9A2, SLFN11, SOX14, SP6, SPMIP10, SPTSSB, TADA3, TAFA3, TBC1D28, TCHH, TEKTL1, TFEC, TGM7, TLE6, TMEM176B, TMOD4, TMPRSS12,
TMPRSS15, TNFSF13B, TRIM67, TTC21A, TYROBP, UNC45B, VCX3A, VSTM2A, WDR74, WFDC8, WNT9B, WSCD1, ZNF492, ZNF556, ZNF595, ZNF669, ZNF703, ZP2

Silenced gene: ZBTB47
